Organism: Homo sapiens
Source: Enrichr library LINCS L1000 Chem Pert
Set type: genes differentially expressed after treatment with a drug or compound
Resource: https://clue.io/

Up-regulated or higher (78):
- ADH5 (alcohol dehydrogenase 5 (class III), chi polypeptide)
- STMN1 (stathmin 1)
- BCKDK (branched chain keto acid dehydrogenase kinase)
- ZWILCH (zwilch kinetochore protein)
- TDRD3 (tudor domain containing 3)
- FUBP1 (far upstream element binding protein 1)
- CD93 (CD93 molecule)
- BCL10 (BCL10 immune signaling adaptor)
- APOE (apolipoprotein E)
- PSMB10 (proteasome 20S subunit beta 10)
- BBC3 (BCL2 binding component 3)
- PTK2B (protein tyrosine kinase 2 beta)
- AGRN (agrin)
- IMPDH1 (inosine monophosphate dehydrogenase 1)
- HSPH1 (heat shock protein family H (Hsp110) member 1)
- KARS1 (lysyl-tRNA synthetase 1)
- ANGPT2 (angiopoietin 2)
- CLCA2 (chloride channel accessory 2)
- ATN1 (atrophin 1)
- HMBS (hydroxymethylbilane synthase)
- GUF1 (GTP binding elongation factor GUF1)
- DICER1 (dicer 1, ribonuclease III)
- PVR (PVR cell adhesion molecule)
- CPD (carboxypeptidase D)
- ZWINT (ZW10 interacting kinetochore protein)
- MELK (maternal embryonic leucine zipper kinase)
- GPAA1 (glycosylphosphatidylinositol anchor attachment 1)
- CDC20 (cell division cycle 20)
- ZNF10 (zinc finger protein 10)
- CALCRL (calcitonin receptor like receptor)
- CRBN (cereblon)
- NR0B1 (nuclear receptor subfamily 0 group B member 1)
- SYNE2 (spectrin repeat containing nuclear envelope protein 2)
- CHRD (chordin)
- PLCE1 (phospholipase C epsilon 1)
- CACYBP (calcyclin binding protein)
- AP1S2 (adaptor related protein complex 1 subunit sigma 2)
- NR3C1 (nuclear receptor subfamily 3 group C member 1)
- TCP11L1 (t-complex 11 like 1)
- MTCL1 (microtubule crosslinking factor 1)
- CD33 (CD33 molecule)
- REX1BD (required for excision 1-B domain containing)
- PPP2R5D (protein phosphatase 2 regulatory subunit B'delta)
- PRPF4 (pre-mRNA splicing tri-snRNP complex factor PRPF4)
- ZSWIM1 (zinc finger SWIM-type containing 1)
- FUS (FUS DNA/RNA binding protein)
- NR0B2 (nuclear receptor subfamily 0 group B member 2)
- MIA2 (MIA SH3 domain ER export factor 2)
- PVALB (parvalbumin)
- ZSCAN2 (zinc finger and SCAN domain containing 2)
- NR2E3 (nuclear receptor subfamily 2 group E member 3)
- LHX1 (LIM homeobox 1)
- DNTTIP2 (deoxynucleotidyltransferase terminal interacting protein 2)
- ARID4B (AT-rich interaction domain 4B)
- CANX (calnexin)
- BCS1L (BCS1 ubiquinol-cytochrome c reductase complex chaperone)
- IGF1R (insulin like growth factor 1 receptor)
- KRT12 (keratin 12)
- GPRASP3 (G protein-coupled receptor associated sorting protein family member 3)
- NPHP4 (nephrocystin 4)
- RPS6KB1 (ribosomal protein S6 kinase B1)
- MISP (mitotic spindle positioning)
- CEP68 (centrosomal protein 68)
- C5 (complement C5)
- ITGA4 (integrin subunit alpha 4)
- AAK1 (AP2 associated kinase 1)
- ENSA (endosulfine alpha)
- ASPH (aspartate beta-hydroxylase)
- LAMC3 (laminin subunit gamma 3)
- AP1S1 (adaptor related protein complex 1 subunit sigma 1)
- CEP76 (centrosomal protein 76)
- BTBD7 (BTB domain containing 7)
- KAZN (kazrin, periplakin interacting protein)
- GOLGA2 (golgin A2)
- NFIL3 (nuclear factor, interleukin 3 regulated)
- CLU (clusterin)
- MLN (motilin)
- BRCA2 (BRCA2 DNA repair associated)

Down-regulated or lower (27):
APOOL, ASIC2, ASXL2, CALU, CAPZA2, CDK5RAP3, CMA1, COMMD4, COPS7B, COPS8, CSNK1A1, EPHA7, ETHE1, FKBP14, GOLGA1, IL13RA1, ITGA2, KIF14, L1CAM, LPGAT1, NUCB1, PDE4DIP, PPIL2, QTGAL, ST7,
TCF12, VIPAS39

Gene set: CPC019 MCF7 6H-BRD-K94544211-10.0
